Gene list: BRD-K61185334
Species: Homo sapiens
Database: Harmonizome dataset LINCS L1000 CMAP Chemical Perturbation Consensus Signatures
Set type: small molecule perturbation
Association: gene-small molecule associations by differential expression of gene following small molecule perturbation
Measurement: gene expression by L1000 assay

Increased expression (65):
SYNGR3, BBOF1, APBB3, BBS4, AKAP13, ZC2HC1C, COPS7A, SDR39U1, OAS1, HERC6, KATNIP, TRAPPC14, PGM3, SLC23A2, PACRG, IRF9, IFI44L, RORA, NMT2, LPAR6, POU3F1, SULT1A2, RNF122, ITFG1, CDC42,
SHOX, TTC12, TCFL5, MX1, DMD, ARHGEF4, FNDC4, ID4, HERC3, SULT1A1, LZTFL1, ABCG2, SPATA7, ERMAP, PLCD1, BAIAP3, TYW1, GOLGA5, GARRE1, SCAPER, SPA17, TLL2, RCBTB2, LILRA2, CCN6,
TAS2R1, TPPP3, TASP1, NOTCH3, STAG3L4, COL8A2, OR1G1, TSHB, IFI44, XAF1, OAS2, PNKP, DGCR11, ACSBG1, AMPD3

Decreased expression (70):
- FRS2 (fibroblast growth factor receptor substrate 2)
- CCNE2 (cyclin E2)
- CLTC (clathrin heavy chain)
- MMP12 (matrix metallopeptidase 12)
- BRSK2 (BR serine/threonine kinase 2)
- SCTR (secretin receptor)
- FSD1 (fibronectin type III and SPRY domain containing 1)
- CCL17 (C-C motif chemokine ligand 17)
- DMBT1 (deleted in malignant brain tumors 1)
- PLA2G7 (phospholipase A2 group VII)
- FBXW10B (F-box and WD repeat domain containing 10B)
- RBM12B (RNA binding motif protein 12B)
- MITF (melanocyte inducing transcription factor)
- ADAMTS13 (ADAM metallopeptidase with thrombospondin type 1 motif 13)
- RASGRF1 (Ras protein specific guanine nucleotide releasing factor 1)
- SLC22A6 (solute carrier family 22 member 6)
- PAK6 (p21 (RAC1) activated kinase 6)
- GDNF (glial cell derived neurotrophic factor)
- SDHB (succinate dehydrogenase complex iron sulfur subunit B)
- SPAM1 (sperm adhesion molecule 1)
- AOC4P (amine oxidase copper containing 4, pseudogene)
- RPA4 (replication protein A4)
- ITGB6 (integrin subunit beta 6)
- CHIT1 (chitinase 1)
- ALDOB (aldolase, fructose-bisphosphate B)
- VIPR2 (vasoactive intestinal peptide receptor 2)
- NEUROD2 (neuronal differentiation 2)
- GTF2I (general transcription factor IIi)
- CUBN (cubilin)
- PPP1R1A (protein phosphatase 1 regulatory inhibitor subunit 1A)
- CBX2 (chromobox 2)
- DHRS7 (dehydrogenase/reductase 7)
- SLC22A8 (solute carrier family 22 member 8)
- OBI1 (ORC ubiquitin ligase 1)
- TRIM46 (tripartite motif containing 46)
- CHRND (cholinergic receptor nicotinic delta subunit)
- TEX28 (testis expressed 28)
- RFX7 (regulatory factor X7)
- CYP27B1 (cytochrome P450 family 27 subfamily B member 1)
- ROS1 (ROS proto-oncogene 1, receptor tyrosine kinase)
- CDC6 (cell division cycle 6)
- DRD3 (dopamine receptor D3)
- PRMT8 (protein arginine methyltransferase 8)
- NCBP1 (nuclear cap binding protein subunit 1)
- MELTF (melanotransferrin)
- CACYBP (calcyclin binding protein)
- TGFBR1 (transforming growth factor beta receptor 1)
- PHAF1 (phagophore assembly factor 1)
- ZNF408 (zinc finger protein 408)
- CRLF2 (cytokine receptor like factor 2)
- SUV39H1 (SUV39H1 histone lysine methyltransferase)
- GRIN2C (glutamate ionotropic receptor NMDA type subunit 2C)
- ATF7 (activating transcription factor 7)
- PREP (prolyl endopeptidase)
- KANSL3 (KAT8 regulatory NSL complex subunit 3)
- ARHGDIG (Rho GDP dissociation inhibitor gamma)
- KPNA4 (karyopherin subunit alpha 4)
- STMN3 (stathmin 3)
- MAPK4 (mitogen-activated protein kinase 4)
- SPINK1 (serine peptidase inhibitor Kazal type 1)
- PRPS2 (phosphoribosyl pyrophosphate synthetase 2)
- RAB40AL (RAB40A like)
- VPS26C (VPS26 endosomal protein sorting factor C)
- HS6ST1 (heparan sulfate 6-O-sulfotransferase 1)
- CCL24 (C-C motif chemokine ligand 24)
- NTN3 (netrin 3)
- NCK1 (NCK adaptor protein 1)
- ZNF442 (zinc finger protein 442)
- DDN (dendrin)
- DPEP1 (dipeptidase 1)
